# E2F1 MUT MOUSE GSE24594 CREEDSID GENE 1245

Organism: Mus musculus
Source: Enrichr library TF Perturbations Followed by Expression
Set type: genes differentially expressed after knockdown, knockout, mutation or overexpression of the named gene
Resource: http://www.ncbi.nlm.nih.gov/geo/

Up-regulated or higher (322):
Mcts1, Taldo1, Sdc1, Nop56, Jund, S100a6, Mki67, Ube2e1, Sftpd, Ndufa6, Tank, Gpnmb, Vdac2, Hnrnpf, Fasn, Agrn, Hebp1, Ndufa8, Cytip, Adam9, Krt6a, Lcn2, Snrnp27, Emp1, Snx5,
Cd81, Capza1, Ldhb, Zranb2, Pcbp1, Psat1, Krt19, Cebpb, Tpi1, Lalba, U2af1, Sparcl1, Bid, Rbm39, Arpc2, Nop10, Tcf19, Rbp1, Hnrnpl, Col18a1, Mucl1, Pdia3, Dynll1, Ube2f, Nfe2l2,
Serbp1, Rps3, Dazap2, Atp11a, Cav1, Gpx4, Cfd, Smc2, C12ORF57, Snrpd2, Eno1, Cd68, Bhlhe40, Bsg, Coxfa4, Slc50a1, Kpna2, Glycam1, Acsl1, Rack1, Hspa1b, Mrpl12, Rbck1, Snord47, Mtap,
Jagn1, Ctps1, M6pr, Mpc1, Vamp8, Cst6, Mgst1, Cstb, Fam162a, Atp6ap2, Tmsb10, Rps15, GPR89B, Hsp90b1, Spp1, Perp, Ndufs2, Psma2, Ctsd, Srgn, Klk1, Slc28a3, Kras, Sfrp2, Gsta4,
Fth1, Ifitm3, Ctsc, Atp6v1c2, Vim, Cox7a2, Atp5f1a, Sdcbp, C3, Erh, Hspa5, Naca, Fkbp1a, Ndufa2, Pfkl, Aup1, Tspo, Ctsb, Pgd, Cd14, H3f3b, Bnip3, Ldha, Snrpg, Gtf3a,
Eif3k, Emc3, Anxa2, Bag1, Il36g, Irx3, Atp6v1g1, Ctsl, Pygb, Rab18, Siva1, Ceacam1, Sulf2, Ybx3, Ass1, Pygl, Dusp6, Mdh1, Cav2, Cpe, Ptcd3, Cd9, Cox7a2l, Csde1, Pgam1,
Nupr1, Clca2, Mbnl1, Ndufa5, Ltf, Muc15, Cldn7, S100a9, Xist, Mtpn, Hibadh, C4b, Krt8, Lgals3, Rnf145, Psmb7, Clint1, Hk2, Fabp3, Lilrb4a, Pip, Tmem176b, Psme2, Atp6v1a, Eif4b,
Ddx17, Tfrc, Acp5, Rps5, Rbm3, Skap2, Atp5f1c, Cd36, Cst3, Cd24a, Ttpa, Anxa4, Rps15a, Dcxr, Rpn1, Neat1, Clu, Crip1, Cycs, Pbk, Tmem176a, Idh3b, Asns, Plekhb1, Hexb,
Arl5a, Cyba, Abhd5, Clptm1l, Orm1, Dbi, Timcc, Mtm1, Uqcrfs1, Eef1e1, Cdc123, S100a10, Dap, Mmp13, Isg20, Wfdc12, Dhx15, G0s2, Zc3h15, Hacd3, Hsd17b12, Set, Ubxn2a, Actr2, Igfbp4,
Cp, Epcam, Tkt, Hnrnpu, Srp14, Sod2, Xpot, Akt1, Ggt1, Pmepa1, Ebp, Rpl31, Krt6b, H3f3a, Klk6, Gapdh, Gps1, Lpl, Mad2l1, Ecm1, Abcg2, Sumo2, Fam3c, Ctss, Pkm,
Serping1, Acadm, Eef1g, Tgm2, Rab7, Oxct1, Ctsz, Nfs1, Creg1, Shisa5, CSN1S2BP, Etfrf1, Hp, Serinc3, Glul, Polr2k, H2ax, Mif, Ctnnb1, Snrpb, Egr1, Ctsa, Cyc1, Pigq, Lrg1,
Rnf149, Btg1, Basp1, Pigr, Dstn, Uqcrh, Atp1b3, Myc, Mapre1, Pfdn2, Mmp12, Arl6ip5, Rpa3, Klk7, Gpx1, Acly, Aco2, Pla2g7, Gldc, Snu13, Aldoa, Mfge8, Gstp1, Kctd12, Emg1,
Tmem165, Csn3, Atp6v1f, Cul1, S100a11, Ndufa9, Capg, Suclg2, Rab1a, Eras, Tcp1, Trib3, S100a8, Vps4b, Krt7, Xdh, Ppp4r2, Pgk1, OPRPN, Kdm3a, Nhsl1, Elf5

Down-regulated or lower (204):
Acot1, Acta1, Acta2, Actb, Actg1, Actg2, Ahsa1, Anapc5, Anp32b, Apoe, Arg1, Ate1, Atp1a2, Atp5mc3, Atxn10, Btg2, Cald1, Capns1, Ccn1, Ccn2, Ccnd1, Cdc20, Cdt1, Cfdp1, Clk1,
Cnn3, Col2a1, Col3a1, Col5a1, Col6a2, Col9a1, Comp, Copa, Cox4i1, Csn2, Csrp1, Csrp2, Cstf2t, Ctbp2, Dcn, Ddb1, Deptor, Dap3, Dtd1, Dusp1, Dynll2, Echdc1, Eef1a1, Egln3, Eif3g,
Eif5a, Elovl4, Elovl5, Elovl6, Emid1, Ero1a, Fa2h, Fblim1, Fgfr2, Fnta, Fos, Fxyd3, Gadd45g, Gcsh, Gdpd3, Glipr1, Gnpat, Got2, H19, H1f2, Hint1, Hnrnpul1, Hsp90ab1, Hspb1, Idh1,
Ier3, Igfbp2, Igfbp5, Il33, Il5, Itm2a, Kars1, Kcnn4, Lap3, Lox, Lsm4, Maged1, Mcm4, Mcm5, Mcm7, Mdk, Meg3, Mgp, Morf4l1, MT2A, Mtif2, Myadm, Myl9, Naa20, Nap1l1,
Naxd, Ncald, Ndufa13, Ndufb7, Nfix, Nme2, NR1I4, Nr4a1, Nsmce4a, Nucleolin, Nudt21, Nutf2, Oaz1, Ogn, Paics, Pcolce, Peg3, Pf4, Phlda1, Picalm, Pla2g4a, Plac1, Plagl1, Pnpla8, Ppia,
Ppic, Psma6, Psmb4, Rbbp9, Rexo2, Rgs2, Rin2, Romo1, Rpl10a, Rpl11, Rpl13, Rpl13a, Rpl18, Rpl19, Rpl22l1, Rpl23a, Rpl26, Rpl27a, Rpl3, Rpl36, Rpl36a, Rpl38, Rpl39, Rpl6, Rpl7a,
Rplp0, Rplp1, Rps14, Rps19, Rps2, Rps23, Rps25, Rps27a, Rps27l, Rps28, Rps29, Rps6ka1, Rps7, Rpsa, Saa1, Saa2, SAA3P, Selenop, Serpine1, Serpinh1, Sfmbt2, Slc12a2, Slc25a4, Slc29a1, Slc38a1,
Slpi, Smim14, Snrpe, Snx17, Sparc, Srebf1, Sub1, Tagln, Tbrg1, Tceal8, Tfpi2, Thbs1, Tmed3, Tmem184c, Tmem223, Tmsb4x, Tomm20, Tpm1, Tpm2, Tpt1, Tram1, Tspan13, Tuba1a, Txnip, Uba52,
Ucp2, Vcp, Vdac3, Wfdc2

Study: GSE24594
